Organism: Homo sapiens
Source: Harmonizome dataset LINCS L1000 CMAP Chemical Perturbation Consensus Signatures
Set type: small molecule perturbation
Association: gene-small molecule associations by differential expression of gene following small molecule perturbation
Measurement: gene expression by L1000 assay

Increased expression (32):
SYNGR3, MAPKAPK2, PPT2, ACKR3, MARK1, PCSK6, PGCKA1, CYB5R2, CYP26B1, KRT17, CD83, TMEM45A, INA, EML1, PEX5, PDGFRL, DNAJC1, LARP6, GALNT2, TP63, DCTN2, AKR1C2, DLK1, CLTC, CFB,
BCAS1, NCOA1, CD14, KLF4, LDHA, NAB1, PSCA

Decreased expression (63):
- FRS2 (fibroblast growth factor receptor substrate 2)
- ZDHHC6 (zDHHC palmitoyltransferase 6)
- MDM2 (MDM2 proto-oncogene)
- NUSAP1 (nucleolar and spindle associated protein 1)
- STUB1 (STIP1 homology and U-box containing protein 1)
- SIRPG (signal regulatory protein gamma)
- BTK (Bruton tyrosine kinase)
- PSME2 (proteasome activator subunit 2)
- GNA14 (G protein subunit alpha 14)
- VPREB3 (V-set pre-B cell surrogate light chain 3)
- TAOK3 (TAO kinase 3)
- CTBP2 (C-terminal binding protein 2)
- PRLR (prolactin receptor)
- AXIN1 (axin 1)
- ETV1 (ETS variant transcription factor 1)
- ADCYAP1R1 (ADCYAP receptor type I)
- DESI1 (desumoylating isopeptidase 1)
- GPR176 (G protein-coupled receptor 176)
- ECHS1 (enoyl-CoA hydratase, short chain 1)
- TESPA1 (thymocyte expressed, positive selection associated 1)
- KITLG (KIT ligand)
- ZBTB20 (zinc finger and BTB domain containing 20)
- RCVRN (recoverin)
- TNFSF11 (TNF superfamily member 11)
- TEK (TEK receptor tyrosine kinase)
- DCBLD2 (discoidin, CUB and LCCL domain containing 2)
- PLSCR2 (phospholipid scramblase 2)
- KEAP1 (kelch like ECH associated protein 1)
- PCDHGA3 (protocadherin gamma subfamily A, 3)
- MRAP (melanocortin 2 receptor accessory protein)
- HS3ST3A1 (heparan sulfate-glucosamine 3-sulfotransferase 3A1)
- IFNA2 (interferon alpha 2)
- HTN1 (histatin 1)
- HTN3 (histatin 3)
- RTF1 (RTF1 homolog, Paf1/RNA polymerase II complex component)
- CYSLTR1 (cysteinyl leukotriene receptor 1)
- SLC25A30 (solute carrier family 25 member 30)
- TRAT1 (T cell receptor associated transmembrane adaptor 1)
- MFSD12 (major facilitator superfamily domain containing 12)
- USH2A (usherin)
- ARID4B (AT-rich interaction domain 4B)
- NKX2-1 (NK2 homeobox 1)
- CCR6 (C-C motif chemokine receptor 6)
- GS1-600G8.3 (unknown transcript)
- MAP3K1 (mitogen-activated protein kinase kinase kinase 1)
- P2RY1 (purinergic receptor P2Y1)
- GRAP (GRB2 related adaptor protein)
- IPCEF1 (interaction protein for cytohesin exchange factors 1)
- SH2D3C (SH2 domain containing 3C)
- KIAA0319L (KIAA0319 like)
- OR2J3 (olfactory receptor family 2 subfamily J member 3)
- CALB1 (calbindin 1)
- CYP7A1 (cytochrome P450 family 7 subfamily A member 1)
- ZNF549 (zinc finger protein 549)
- CEACAM3 (CEA cell adhesion molecule 3)
- NCF4 (neutrophil cytosolic factor 4)
- UBE2C (ubiquitin conjugating enzyme E2 C)
- CELP (carboxyl ester lipase pseudogene)
- SMIM14 (small integral membrane protein 14)
- OCA2 (OCA2 melanosomal transmembrane protein)
- B4GALT6 (beta-1,4-galactosyltransferase 6)
- ATP8B4 (ATPase phospholipid transporting 8B4 (putative))
- SLC5A7 (solute carrier family 5 member 7)

Gene list: BRD-K44320761
